Gene set: AB-82-EP26_1uM
Species: Homo sapiens
Database: Harmonizome dataset NIBR DRUG-seq U2OS MoA Box Gene Expression Profiles
Description: Dose=1uM, 4-[1-[2-(Cyclopentylamino)pyrimidin-4-yl]-2-[3-(trifluoromethyl)phenyl]imidazol-4-yl]-1-methylpiperidin-4-ol, p38alpha MAPK Inhibitors targeting MAPK14 (Novartis, 10005638)
Link: https://pubchem.ncbi.nlm.nih.gov/compound/10005638
Set type: drug perturbation
Association: gene-drug perturbation associations by differential expression of gene following drug perturbation
Measurement: gene expression by RNA-seq

Increased expression (292):
STMN4 MT1E CYP4F2 TIMP1 IL18 MT2A RPS18 CCDC85B MT1X TMPRSS9 KRTAP2-3 CLU HTR3A ISG15 RPL28 KLRC2 DKK1 PIKFYVE KRT17 CALY CSRP1 CCN2 HBA2 POLR2L CKB
PHLDA2 GSN IRGM RPL18 AVPI1 CARD19 IER3 UBE2QL1 FHOD1 RPL8 SERPINE1 MRPL13 RPS28 ELOB TMEM205 PAEP MAPT TUBA1A PRPH2 RRAS MYL12A TUBA4A PLAUR ARID5A ATP1B2
ASMTL MTSS1 PPY CIAO2B PLK3 MAPK8IP2 SLC5A5 SLC18A3 CITED2 SMIM29 HLA-B MT3 GPX4 CNN1 TUBB2A SYT5 PPM1J BLVRB ANTKMT C11orf86 HLA-DMB FXYD1 SF3B5 VMP1 RPS5
ATP6V0B UPP1 FAM89B NMNAT2 NCAM1 BCAS4 GAST LRRC20 FXYD7 HPCAL1 HEY1 PRKG1 SNRPD2 EEF1D PCSK1N MYH6 CBR1 SYN1 PINK1 JUND TUBB2B GSTP1 TTC9B MRPL34 CAMKV
FLNC RHOC HLA-A IFT22 SLC22A2 FSCN1 SHD HSPA1A DNAH3 LRRC38 RNASEH2A HSPA1L FTCD ABTB1 RPLP2 IFI30 PPP3CA MAFF IL32 CYP4F3 USH1C IL24 RPL23 CLDN4 PTGS1
GAL3ST1 TUBB4B A1BG KCNG1 CDC20 CYTH4 VGF KRT34 MAP2K3 GNB1L UBE2L6 ROPN1L IGSF8 MRPL41 MMP10 OBSL1 NFKBIA SH2D3C SDC4 LAYN FOLR2 THEM6 TRAF1 SYP KCNQ2
MICA ATOX1 COX6A1 FBXL15 PCDH1 NANS ZNHIT1 RITA1 CCDC3 OAZ1 SNTA1 CPLX1 ETHE1 TSPAN5 ROGDI CD300E PROCR GM2A MFGE8 GDAP1L1 PHOSPHO1 POMGNT2 NDRG1 ARFGAP1 PRKCB
PSMB9 RPL36 RPL15 NEURL3 HAP1 RPL19 IER2 CD70 SHISA7 METRN CIB1 GABRD DUSP12 SYNGR2 PLAT TMEM38A NOSIP ITIH5 CRLF1 ACTG1 HES6 POLR3H SERTAD1 PLCD1 HBEGF
HBA1 SYTL3 PDLIM4 MAN2B1 TAC4 NFKBIE RHOB METRNL TMEM255B GRN TMEM86A VKORC1 PLIN3 IMPA2 ATP5MC3 TCERG1L LGALS3 CLTB C6orf58 PPP1R18 JUP CCL4 GNAZ TMEM120B CHGA
UBB HMOX2 SRXN1 DOCK4 GPR3 MCAT LIMA1 NBPF19 CARHSP1 MAP1LC3B2 TMEM151A PABPC1L ITGA5 CHST2 CACNA1G CST3 HES7 TMEM256 BMP2 TXNRD1 FBL PPP1R35 DRG2 SPANXN3 THPO
TUSC2 RHOF RHBDD2 SLC25A37 DUSP7 REEP6 CAMK2N1 NELL2 PTPRF NR4A3 ACHE TNFSF9 APLP1 HLA-F GLRX ENO2 DENND5A LSR SEPTIN4 HMOX1 SPRR2A TMC7 ABCG2 CTSB ZSWIM5
CIAO1 GPRC5A ANKRD1 TSPAN7 CYSTM1 TEX19 CCL3 ORMDL3 OCEL1 DYM PLA2G5 MDH2 TMTC1 NEURL1 CRIP2 CHPF SIRT4

Decreased expression (330):
SERPINH1 CLPTM1L AP1M2 HDGF TPM1 DTYMK CENPM TUBB TUBA1B PMF1-BGLAP TRIP6 LSM7 TYMS S100A2 C1orf53 GNAS NUPR1 PSMB5 CTSC NDUFAF8 COMMD4 GSDMD ANP32B PCLO MFAP2
SUMO2 RBP1 EDN2 PHPT1 STMN1 CDK4 HAPLN1 ALDH3B1 MED24 GPC1 TFDP1 C12orf57 FSTL1 CHD3 IRAK1 PSMC3 SCARA3 GLS2 KPNB1 TNNI3 RBM3 DNPH1 PHF19 MEPCE RAN
PCBD1 GTF3C6 KRT75 SRMS NEK6 KCNMA1 HIGD2A PSMB6 DNLZ UNC13D C19orf33 MPDU1 PLEKHJ1 TLE5 MCM5 AXL BIRC5 UQCC2 ADI1 PDLIM2 SNRPC URM1 COX8A MDK ERG28
RNASEH1 SLC12A7 MMP14 CXCL14 CALM2 TMSB4X SHISA5 ZNF428 ANAPC16 MRPS7 MTHFD2 ANXA2 UBE2C CCDC80 FUCA2 C22orf39 SYNPO C6orf15 BMP4 WNT5B MAB21L4 TAGLN SMARCB1 IFITM3 TGFB1I1
ARPC1B FIS1 C1orf198 DYSF KCNJ3 PDLIM1 HNRNPD RAB34 ZXDB MZT2A LOXL4 PFN1 ATN1 TPGS2 PEF1 RANBP1 CBX5 IFRD2 CAMK1 BRK1 TXNRD2 CKAP4 LTBR ARFGAP2 KCTD15
TSPO NUCKS1 MAGED1 KRT81 NDUFA9 PHETA2 CKS1B GINS2 C8orf82 CNPY3 ITPA SORBS3 MRPL9 PLK2 BOD1 NQO1 HNRNPH3 SMG9 EMP3 HNRNPC MICOS10 RBX1 USP5 NNMT CSDE1
KIF18B PARVA YDJC CDCA8 HAX1 LRRN1 TOMM22 CDCA3 TCF25 S100A10 HDLBP TPGS1 MCM7 CAPNS1 FEN1 SCO2 PLP2 RCN1 COMT MCM3 GPC6 MLST8 IPO4 EIF5AL1 COL16A1
IDH3B PPP1R14B ANXA8L1 NT5C MOV10 CANX DDIT4 DNAJC5 UBE2Z RBM8A DSCC1 KEAP1 PHGDH TNNT2 DMAC2 UBTF CENPX SSR2 TARBP2 TMED1 B4GALT2 TP53I3 TNRC18 DPEP3 TAX1BP3
NHP2 HOMER3 DNAJA1 DNAJC9 IFITM2 CHCHD5 FOXS1 RHNO1 U2AF2 MARCKSL1 RCC1L MTHFD2L MBOAT7 SUGCT PSMD8 SDC2 C5orf46 SHMT2 CENPF STOML2 EPS8L2 PRPF8 SDK1 ZNF219 HSPBP1
GNB1 SNRPB COMMD7 MTG1 SEPHS1 TRIM16 HNRNPDL ITGAE EWSR1 THOP1 CDKN2C PCLAF TMEM222 TUBA1C MXD3 PXMP2 TIMM17B NME4 GTF2IRD2B NCSTN GUCD1 SRSF3 PIGT PTPRA PTOV1
HSP90AB1 EXOSC5 CHRAC1 TRPM2 SRSF2 LMNB1 BCAT2 ACKR3 NPM1 EIF4G2 BABAM1 ALDH16A1 SPINDOC DMKN CD151 TUBB6 GSTZ1 KRT80 MED16 SRI NSD2 EDARADD MRPL23 RNF103-CHMP3 RPL30
VPS35L RBM10 RBM14-RBM4 CCT3 SHOC1 CCND1 AP2M1 PLSCR3 RAB1B COL1A1 BID ARMC6 MAP3K20 ILF3 AURKA CAV1 ELAVL1 C1orf174 APOL1 CUEDC2 NELFCD MRPL30 PSMC5 SFXN5 LINC02762
CDH13 SPARC CSE1L SNRNP70 SND1 TMEM258 BEX3 CCDC9B NPLOC4 EIF6 GPATCH4 ENO1 MYDGF TRIM28 SIRPA HNRNPA2B1 HINT1 UFC1 POLD1 SYDE1 NAP1L1 GAS6 CCNI NUDT16L1 DHRS4
SYTL1 RNF138 PDIA6 BAX MAP4K4
